Organism: Homo sapiens
Source: Harmonizome dataset NIBR DRUG-seq U2OS MoA Box Gene Expression Profiles
Set type: drug perturbation
Association: gene-drug perturbation associations by differential expression of gene following drug perturbation
Measurement: gene expression by RNA-seq

Increased expression (60):
- PPDPF (pancreatic progenitor cell differentiation and proliferation factor)
- PFN1 (profilin 1)
- RHOG (ras homolog family member G)
- COPZ1 (coat protein complex I subunit zeta 1)
- TUBB (tubulin beta class I)
- PEF1 (penta-EF-hand domain containing 1)
- TRAPPC1 (trafficking protein particle complex subunit 1)
- ADRM1 (ADRM1 26S proteasome ubiquitin receptor)
- CST3 (cystatin C)
- GRINA (glutamate ionotropic receptor NMDA type subunit associated protein 1)
- CDC20 (cell division cycle 20)
- IDH3G (isocitrate dehydrogenase (NAD(+)) 3 non-catalytic subunit gamma)
- RPP21 (ribonuclease P subunit p21)
- RPS15 (ribosomal protein S15)
- LMNA (lamin A/C)
- GPC1 (glypican 1)
- VPS28 (VPS28 subunit of ESCRT-I)
- HSPB1 (heat shock protein family B (small) member 1)
- TRIM56 (tripartite motif containing 56)
- SCAF1 (SR-related CTD associated factor 1)
- UBC (ubiquitin C)
- APLP1 (amyloid beta precursor like protein 1)
- ZNF441 (zinc finger protein 441)
- PGP (phosphoglycolate phosphatase)
- ZNF740 (zinc finger protein 740)
- SCN4A (sodium voltage-gated channel alpha subunit 4)
- AURKB (aurora kinase B)
- PKIG (cAMP-dependent protein kinase inhibitor gamma)
- CAPNS1 (calpain small subunit 1)
- COX8A (cytochrome c oxidase subunit 8A)
- PLEC (plectin)
- TBCB (tubulin folding cofactor B)
- PSMB6 (proteasome 20S subunit beta 6)
- UBA1 (ubiquitin like modifier activating enzyme 1)
- HSP90AB1 (heat shock protein 90 alpha family class B member 1)
- POLR2I (RNA polymerase II subunit I)
- TINAGL1 (tubulointerstitial nephritis antigen like 1)
- LGALS1 (galectin 1)
- SNRPA (small nuclear ribonucleoprotein polypeptide A)
- EDEM2 (ER degradation enhancing alpha-mannosidase like protein 2)
- MRC2 (mannose receptor C-type 2)
- PFDN6 (prefoldin subunit 6)
- KEAP1 (kelch like ECH associated protein 1)
- EIF5AL1 (eukaryotic translation initiation factor 5A like 1)
- CDCA4 (cell division cycle associated 4)
- PPP4C (protein phosphatase 4 catalytic subunit)
- CTDNEP1 (CTD nuclear envelope phosphatase 1)
- RUNX3 (RUNX family transcription factor 3)
- GNA12 (G protein subunit alpha 12)
- M6PR (mannose-6-phosphate receptor, cation dependent)
- BAG6 (BAG cochaperone 6)
- PTMA (prothymosin alpha)
- MAPK12 (mitogen-activated protein kinase 12)
- HDGFL2 (HDGF like 2)
- TRAF7 (TNF receptor associated factor 7)
- MFAP2 (microfibril associated protein 2)
- SNRPG (small nuclear ribonucleoprotein polypeptide G)
- POLR2E (RNA polymerase II, I and III subunit E)
- LGALS3BP (galectin 3 binding protein)
- STEAP3 (STEAP3 metalloreductase)

Decreased expression (94):
RPS12, RPS17, CUTA, SAC3D1, RPS4X, RPL11, RPL7, JPT1, RCN1, TXNRD1, ELAVL1, NECAP2, MBD1, TMSB10, DDTL, RPS20, NME1-NME2, RPL12, NDUFB9, GTF2A2, ARPC1A, USP20, CCDC71, RPL27A, RPS21,
DARS2, SMIM12, TEX10, RPL19, COMMD7, RTCB, DCUN1D2, GLS2, PSMB1, TAF9, BTN3A3, METAP1, CITED2, BNIP2, BTBD1, SAT2, EBNA1BP2, PXMP2, USP19, PPCDC, SLC43A3, NUB1, SUCLG1, STARD8, ATP5PF,
RPL13A, CAMK2G, ARL6IP5, EIF2B5, GTPBP4, SEPTIN5, TTC38, RPL22, RPLP1, C8orf88, RPL32, MRPL41, BICDL1, NBEAL1, MARK3, WDR12, TTF1, PIGH, MLH1, DEXI, RPS18, NENF, RPL38, GPX1, ARPC5,
MN1, ESPL1, ZDHHC5, METTL22, MED28, COA3, CHCHD2, MTHFD1L, TOMM7, CNN3, EXOSC8, JTB, MRFAP1, SLC61A1, NUP43, XAGE5, THOC5, HINT1, NLE1

Set: BE-36-XE09_0.01uM
Dose=0.01uM, 7-benzyl-5-morpholino-6,7,8,9-tetrahydro-3H-pyrazolo[3,4-c][2,7]naphthyridin-1-amine (Novartis, 3288900)
Link: https://pubchem.ncbi.nlm.nih.gov/compound/3288900
